Gene list: CPC014 SKB 24H-BRD-K49865102-10.0
Species: Homo sapiens
Database: Enrichr library LINCS L1000 Chem Pert
Set type: genes differentially expressed after treatment with a drug or compound
Resource: https://clue.io/

Up-regulated or higher (50):
- ADGRE5 (adhesion G protein-coupled receptor E5)
- ADRB3 (adrenoceptor beta 3)
- AKR1C1 (aldo-keto reductase family 1 member C1)
- ALG6 (ALG6 alpha-1,3-glucosyltransferase)
- AOX1 (aldehyde oxidase 1)
- AP3S2 (adaptor related protein complex 3 subunit sigma 2)
- APLNR (apelin receptor)
- APRT (adenine phosphoribosyltransferase)
- AQP4 (aquaporin 4)
- ASCC1 (activating signal cointegrator 1 complex subunit 1)
- BBS4 (Bardet-Biedl syndrome 4)
- BNC2 (basonuclin zinc finger protein 2)
- C11orf71 (chromosome 11 open reading frame 71)
- CCDC25 (coiled-coil domain containing 25)
- CDC14B (cell division cycle 14B)
- CHIC2 (cysteine rich hydrophobic domain 2)
- CORO1A (coronin 1A)
- CSF2RA (colony stimulating factor 2 receptor subunit alpha)
- CSHL1 (chorionic somatomammotropin hormone like 1)
- DDX23 (DEAD-box helicase 23)
- DIPK2B (divergent protein kinase domain 2B)
- EFCAB14 (EF-hand calcium binding domain 14)
- FAM53B (family with sequence similarity 53 member B)
- GM2A (ganglioside GM2 activator)
- GRIP2 (glutamate receptor interacting protein 2)
- GTF2E2 (general transcription factor IIE subunit 2)
- GUCY1B1 (guanylate cyclase 1 soluble subunit beta 1)
- GUCY1B2 (guanylate cyclase 1 soluble subunit beta 2 (pseudogene))
- HADHA (hydroxyacyl-CoA dehydrogenase trifunctional multienzyme complex subunit alpha)
- IFIT2 (interferon induced protein with tetratricopeptide repeats 2)
- IFT122 (intraflagellar transport 122)
- IL6ST (interleukin 6 cytokine family signal transducer)
- IQCK (IQ motif containing K)
- KIAA0509
- KLF3-AS1 (KLF3 antisense RNA 1)
- KLHL20 (kelch like family member 20)
- KRT31 (keratin 31)
- LGALS4 (galectin 4)
- LOXL1 (lysyl oxidase like 1)
- MELK (maternal embryonic leucine zipper kinase)
- MVB12B (multivesicular body subunit 12B)
- NALF2 (NALCN channel auxiliary factor 2)
- PNLIPRP2 (pancreatic lipase related protein 2 (gene/pseudogene))
- PRLH (prolactin releasing hormone)
- PSMA7 (proteasome 20S subunit alpha 7)
- PTK2B (protein tyrosine kinase 2 beta)
- RARB (retinoic acid receptor beta)
- TCF12 (transcription factor 12)
- TCF3 (transcription factor 3)
- TLK1 (tousled like kinase 1)

Down-regulated or lower (57):
- ALDH7A1 (aldehyde dehydrogenase 7 family member A1)
- ALG12 (ALG12 alpha-1,6-mannosyltransferase)
- AMIGO2 (adhesion molecule with Ig like domain 2)
- AMMECR1 (AMMECR nuclear protein 1)
- ARAP2 (ArfGAP with RhoGAP domain, ankyrin repeat and PH domain 2)
- ARHGAP19 (Rho GTPase activating protein 19)
- ARHGAP22 (Rho GTPase activating protein 22)
- ARHGAP25 (Rho GTPase activating protein 25)
- ARHGEF4 (Rho guanine nucleotide exchange factor 4)
- ARL6IP1 (ARL6 interacting reticulophagy regulator 1)
- ASMT (acetylserotonin O-methyltransferase)
- ATG3 (autophagy related 3)
- ATP6V0A2 (ATPase H+ transporting V0 subunit a2)
- BCLAF1 (BCL2 associated transcription factor 1)
- CA4 (carbonic anhydrase 4)
- CACNB1 (calcium voltage-gated channel auxiliary subunit beta 1)
- CCDC144A (coiled-coil domain containing 144A)
- CCKBR (cholecystokinin B receptor)
- CDC40 (cell division cycle 40)
- CDH17 (cadherin 17)
- CDK12 (cyclin dependent kinase 12)
- CLOCK (clock circadian regulator)
- COPZ2 (coat protein complex I subunit zeta 2)
- CUL5 (cullin 5)
- DENND2D (DENN domain containing 2D)
- DPP4 (dipeptidyl peptidase 4)
- DSP (desmoplakin)
- ECHDC1 (ethylmalonyl-CoA decarboxylase 1)
- EIF2B3 (eukaryotic translation initiation factor 2B subunit gamma)
- ELK4 (ETS transcription factor ELK4)
- FAM149B1 (family with sequence similarity 149 member B1)
- FKBP14 (FKBP prolyl isomerase 14)
- FOSL1 (FOS like 1, AP-1 transcription factor subunit)
- GABRR2 (gamma-aminobutyric acid type A receptor subunit rho2)
- GLP2R (glucagon like peptide 2 receptor)
- GMNN (geminin DNA replication inhibitor)
- GPLD1 (glycosylphosphatidylinositol specific phospholipase D1)
- GRB7 (growth factor receptor bound protein 7)
- GSTM1 (glutathione S-transferase mu 1)
- GTF3C2 (general transcription factor IIIC subunit 2)
- HAVCR1 (hepatitis A virus cellular receptor 1)
- HDAC6 (histone deacetylase 6)
- HLA-DMA (major histocompatibility complex, class II, DM alpha)
- ITCH (itchy E3 ubiquitin protein ligase)
- JPT2 (Jupiter microtubule associated homolog 2)
- LINC01565 (long independently transcribed non-coding RNA 1565)
- MAP3K12 (mitogen-activated protein kinase kinase kinase 12)
- MTCL1 (microtubule crosslinking factor 1)
- MYL9 (myosin light chain 9)
- NALF1 (NALCN channel auxiliary factor 1)
- NR0B1 (nuclear receptor subfamily 0 group B member 1)
- NR0B2 (nuclear receptor subfamily 0 group B member 2)
- OPLAH (5-oxoprolinase, ATP-hydrolysing)
- PAGR1 (PAXIP1 associated glutamate rich protein 1)
- PLS1 (plastin 1)
- RUVBL1 (RuvB like AAA ATPase 1)
- SH3BP5 (SH3 domain binding protein 5)
